Set: CPC020 VCAP 6H-BRD-K83048312-10.0
Species: Homo sapiens
Database: Enrichr library LINCS L1000 Chem Pert
Set type: genes differentially expressed after treatment with a drug or compound
Resource: https://clue.io/

Up-regulated or higher (45):
LSM14A CASP6 MBNL1 DOCK6 GABBR1 GPR161 PLS1 GSTZ1 ARFIP1 AMDHD2 ME2 ARID5B DNPH1 ABCE1 CYTH1 LGI1 ABCC6 ICAM1 APBB2 DHRS2 RASGRF1 FRZB INVS ATF7IP ARHGAP25
DDIT4 TRAPPC6A FRMD8 RRN3 ATP11B ITPR1 ZNF586 HADHB PCGF2 NOX4 SORBS3 PSMD9 CHN1 CALM1 CALU CHD7 BCAP29 MARS1 ATP2C1 CCDC144A

Down-regulated or lower (35):
ZRSR2, GPRASP3, TGM1, SASH3, AP1S1, TAF6, HTR3A, IREB2, RPA1, RGS10, COLGALT2, STK38, NASP, ISYNA1, AMPH, DPYSL4, KERA, ATG12, EMC6, PLCB3, ZNF148, SMNDC1, AKT1, RBM6, NPEPL1,
NPAS2, PLEKHH3, LHX1, UBR5, SHB, ITGBL1, ATXN10, REEP5, SKIC2, CDKN2D
